TM9SF1
Homo sapiens, CM4AI KOLF21J CRISPRi Gene Perturbation Atlas, Harmonizome

Up-regulated genes (287):
A3GALT2, ABCG4, ACAN, ACVRL1, ADGRF5, ADPGK, ALAS2, ALB, ALDH8A1, ALKAL1, AOC1, APOBEC1, ARHGAP1, ARHGAP11A, ARL4C, ARMCX6, ARR3, ARSI, ASCL5, ASGR2, AVP, AWAT1, B3GNT4, BBS2, BDKRB2,
BEAN1, BHMT, C11orf91, C16orf78, C19orf84, C1orf146, C1QTNF12, C9, CARD6, CCDC152, CCDC177, CCDC9B, CCER2, CCL24, CD163L1, CD3D, CD86, CDT1, CDX4, CEBPB, CFB, CHPF2, CLDN14, CLDN2, CLDN24,
CLPS, CMKLR1, CORO6, CST7, CSTL1, CTXND1, CUBN, CXCL1, CXCR4, CYP4B1, CYP4F12, DBX2, DCAF12L2, DCAF13, DEPP1, DERPC, DNAAF8, DSG3, DTNB, DUXB, ECHDC2, ECM1, EFCC1, EI24, EIF5,
ENTPD3, ETV7, EYA3, FABP9, FAM163A, FAM216A, FCER1A, FCMR, FCSK, FILIP1, FOXE1, FOXJ1, FOXN4, FZD1, G6PC2, GAB2, GABRG1, GALNT15, GBP2, GCNT7, GCOM1, GDNF, GGTA1, GIP, GJA10,
GJB1, GLRX2, GOLGA3, GOLGA8R, GPER1, GPR155, GPRASP2, GPRC5A, GSTA1, H3-5, HAGHL, HAUS7, HBG1, HEATR6, HIC1, HMGCS2, HNF1A, HNRNPUL1, HRH1, HTR3A, ICAM2, IFIT2, IL15RA, IL1A, IL4I1,
INHBC, INO80C, INSRR, INTS7, ITK, KCNJ10, KCNS1, KCNU1, KDF1, KLLN, KPNA5, KRTAP5-11, LAGE3, LCN15, LCN2, LDLRAD4, LMNTD1, LRRC63, LRRC71, LY6G5C, LY6G6C, LY6G6D, MAGEB1, MAMDC4, MAP7D1,
MCHR1, MDFIC2, MEA1, MEIOSIN, METAP1D, MNX1, MOCOS, MPP3, MSANTD4, MSS51, MST1, MUCL3, MYH7B, MYO1G, NAT1, NAT14, NOTCH2NLB, NOTUM, NR4A2, NREP, NUTM2F, OC90, ODAD1, OPTC, OR13G1,
OR14A16, OR2AG1, OR56B2, OTP, OTX1, P2RY8, PARP10, PCDHGB3, PCMT1, PDE6A, PDPK1, PENK, PFKFB4, PGAM1, PHOX2A, PLAC8, PLGLB1, PLPPR4, PLVAP, PMS2, PPEF2, PPP1R11, PPP1R14D, PPP1R8, PPP2R5B,
PPWD1, PRKCZ, PROX2, PRSS22, PRSS53, PRSS54, PSCA, PSMD9, PTGER1, PTGFR, PTX3, PXT1, RAB36, RAB42, RASGRF1, RASL11A, RAX, RB1, RHCE, RHOJ, RHOT2, RIMBP2, RORC, RPF1, RPL10A,
RPL23, RRP36, RS1, RTL9, RTP3, RXFP1, RXRA, SAPCD1, SDR9C7, SERPINB3, SH2D1B, SIN3B, SIRT5, SKOR1, SLC22A13, SLC22A24, SLC22A8, SLC39A1, SLC6A13, SLC7A10, SMYD5, SNX12, ST3GAL3, STAB1, STRA8,
SYT5, TAS2R41, TBC1D4, TBX22, TBXA2R, TDRD9, TECTA, TESPA1, TEX53, TGM5, TIGD3, TMEM14C, TMEM204, TMEM225, TMEM255A, TMEM39B, TMPRSS7, TMT1B, TNFSF13B, TNFSF9, TOGARAM1, TOMM20, TSN, TTBK1, TTC16,
TTLL9, TVP23B, TXNDC15, ULBP3, VCX3A, VSTM2A, WDR12, WFDC11, ZGLP1, ZNF503, ZNF747, ZPLD1
